Experiment: BCL11A KO MOUSE GSE28333 CREEDSID GENE 1542 UP
Species: Mus musculus (genes given as human orthologs)
Database: ChEA3 benchmark signatures
Content: genes that go up after a single transcription factor is knocked out, knocked down or overexpressed (GEO study)

Genes (306):
ABCB10, ABCB4, ABCB6, ABCG2, ACKR1, ADAM10, ADD2, ADRB2, AFTPH, AGPAT4, AHSP, ALAD, ALDH1A1, AMPD3, ANK1, ANP32E, APEH, AQP1, ARID3A, ARL4A, ARL6IP1, ARRB1, ASB1, ATF1, ATOSB,
ATP5IF1, ATP5MK, ATP5PB, AZIN1, BAG1, BIRC5, BLVRB, BMP2K, BSDC1, BSG, BTG2, BUD31, CAT, CCDC71L, CCNA2, CCNB1, CCNB2, CCNE2, CD14, CD163L1, CD24, CD74, CDC42EP3, CDCA8, CDK1,
CDKN1B, CDKN2D, CDKN3, CHAC2, CHCHD2, CKS1B, CKS2, CLCN3, CLK1, CLK3, CLN8, CLTC, CMAS, CMPK2, COX6B2, CPEB4, CPOX, CREG1, CTSE, CTSS, CUL4A, CYB5A, DAPK2, DCK, DCUN1D1,
DDX5, DEK, DENND4A, DEPDC1, DHRS11, DNAJB2, DNAJB4, DOK1, DYRK3, ECT2, EIF1, EIF2AK1, EIF2S2, EIF5, EMILIN2, ERMAP, FAM117A, FBXO30, FBXO34, FBXO9, FCHO2, FECH, FHDC1, FOXO3, FRMD4A,
FRYL, FTH1, FZR1, G6PC2, GADD45A, GATA1, GCLM, GCNT1, GLRX5, GLUL, GPBP1, GPCPD1, GRINA, GTF2A2, GTF2E2, GTPBP2, GVINP1, GYPA, GYPC, H2BC4, H4C3, HECTD1, HELZ2, HEMGN, HERC1,
HIGD1C, HIPK1, HK1, HMBS, HNRNPA2B1, HYCC1, IBTK, ICAM4, IFI27, IFI35, IFRD2, IFT140, IRF9, IRGM, ISG15, ITGA2B, JPT1, KCNN4, KCTD20, KEL, KGD4, KLF1, KLHDC2, KMT5C, KPNA2,
LBR, LGMN, LMO2, LPIN2, LUC7L3, MAD2L1BP, MAP1LC3B, MAP2K1, MARCHF8, MFF, MFHAS1, MGST3, MIMS2, MKI67, MLLT3, MPST, MTFR1, MYLIP, NADK2, NARS1, NBR1, NDRG2, NDUFB9, NFE2, NOCT,
NR1I4, NT5C3A, NUF2, NUSAP1, NXPE2, ODC1, PAQR9, PBK, PCMTD2, PDZK1IP1, PEPD, PICALM, PIGQ, PIM1, PLAAT3, PNP, PPDPF, PPM1B, PPP1CB, PPP1R13B, PPP1R15A, PPP2R1B, PRC1, PRDX2, PROKR1,
PRPF18, PTTG1, RAB18, RAB5A, RAB8B, RAD21, RAD23A, RAN, RANBP10, RBM38, RFK, RGCC, RHAG, RHD, RNF123, RNF139, RNF145, RPL14, RPL35, RPS12, RRM2, RSAD2, SCOC, SEC62, SERINC1,
SERINC3, SERTAD2, SLC16A1, SLC25A51, SLC30A1, SLC30A9, SLC38A5, SLC3A2, SLC43A1, SLC43A3, SLC4A1, SMAP1, SMC2, SMC4, SNCA, SNX15, SOWAHA, SOX6, SP3, SPNS2, SPTA1, SQSTM1, SRP14, SSBP3, ST3GAL5,
STK17B, STRADB, SUCO, SWT1, TAL1, TALDO1, TBCEL, TCP11L2, TENT5C, TFDP2, TFRC, TMCC2, TMEM131, TMEM14C, TMEM51, TMOD1, TMX1, TNFAIP2, TNK2, TRAK2, TRIM10, TRIM59, TSPAN33, TSPAN8, TSPO,
TSPO2, TUBA1C, TUBA4A, TUBB4B, UBAC1, UBE2B, UBE2C, UBE2H, UBE2O, UBE2S, UBP1, UNKL, UROD, UROS, USP18, USP25, USP32, USP33, USP7, VBP1, VCP, VDAC3, VOPP1, WDR26, WDR81,
XPO7, YIPF4, YPEL4, YPEL5, ZFAND6, ZFPM1
